Mybmuvb Yap Dependent Mitotic GSE115787 1
Mus musculus, Enrichr library RNAseq Automatic GEO Signatures Mouse

Study: GSE115787
Set type: genes differentially expressed between conditions of a GEO RNA-seq study

Up-regulated or higher (250):
Acsl5, Adam12, Adarb2, Adgra2, Agrn, Ahcy, Aldh18a1, Aldh1a1, Ank1, Ankle1, Anp32e, Apobec3, Aqp3, Aqp8, Arhgap11a, Arhgap19, Arl6ip1, Asns, Aspm, Atg9b, Aurka, Aurkb, Bcam, Birc5, Birc6,
Bora, Bub1b, Bub3, Calm2, Cbx3, Ccna2, Ccnb1, Ccnb2, Ccnf, Cd59b, Cdc20, Cdc25b, Cdca2, Cdca3, Cdca8, Cdk1, Cdkn2c, Cdkn2d, Cdkn3, Celsr1, Cenpa, Cenpe, Cenpf, Cenpl, Cep55,
Cep85, Cep89, Chd9, Ckap2, Ckap2l, Ckap5, Cks2, Cmah, Cntrl, Col18a1, Dbf4, Ddit4, Depdc1a, Dlgap5, Dlk1, E2f8, Eef2, Efnb1, Eif4a-ps4, Epcam, Eprs1, Erdr1x, Erhrt-ps, Espl1, Esrp1,
Fasn, Fbln2, Fbxo5, Fzr1, G2e3, Gas2l3, Gcat, Gja1, Gm10163, Gm13237, Gm14434, Gm15459, Gm21596, Gm28439, Gm44248, Gm6863, Gpsm2, Gtse1, H2ax, H2az1, Hmgb2, Hmgb3, Hmgn2, Hmmr, Hnrnpa1,
Hnrnpa2b1, Hnrnpa3, Hp1bp3, Hspa8, Hspd1, Hyls1, Iars1, Incenp, Itgb4, Itpr3, Jak3, Jpt1, Kctd11, Khdrbs3, Kif11, Kif14, Kif18b, Kif20a, Kif23, Kif2c, Kif4, Kifc1, Kifc5b, Kitl, Knl1,
Knstrn, Kpna2, Krt14, Krt7, Lad1, Lama3, Lamc2, Lin9, Lmnb1, Lratd1, Lratd2, Maz, Mcm5, Mcm6, Miip, Mki67, Morc4, Msh6, mt-Atp6, Mthfd2, Nap1l1, Nars1, Ncapd2, Nde1, Nek2,
Nes, Neurl1b, Nopchap1, Npm1, Nrp2, Nsd2, Nucks1, Nusap1, Nxn, Odc1, Odf2, Pabpc4, Pbk, Pck2, Pclaf, Pdcd11, Phf10, Phf19, Phgdh, Pif1, Pim3, Pimreg, Plau, Plek2, Plk1,
Pmm2, Pnrc2, Ppard, Prc1, Prpsap1, Prr11, Prrc2a, Prss22, Psat1, Psrc1, Ptms, Ptpn13, Racgap1, Rad21, Ran, Rapgef3, Reep4, Rnf213, Rnf26, Rpl13, Rpl18a, Rpl22l1, Rpl3, Rpl39-ps1, Rpl6,
Rps12-ps3, Rps27, Rps6, Sack1d, Sapcd2, Scd2, Sdc1, Sema3f, Serpine1, Sfn, Sgo1, Spp1, Sh2d5, Shmt2, Ska2, Slc1a5, Slc4a11, Slc7a11, Slc7a5, Smtn, Spag5, Stmn1, Sun2, Tacc3, Tbl2,
Tent4a, Terf1, Tgfa, Thbs1, Tmpo, Top2a, Tpx2, Trim59, Troap, Ttc9c, Tuba1b, Tuba1c, Tubb4b, Uba52rt, Ubald2, Ube2c, Ube2s, Uhrf1, Ung, Usp1, Vangl1, Vars1, Vegfa, Wee1, Zbed3

Down-regulated or lower (250):
9930111J21Rik1, 9930111J21Rik2, Abr, Acsl3, Adamts7, Add2, Adgrg1, Adgrg6, Akap5, Aldh1a3, Angptl4, Ankrd28, Anxa2, Anxa5, Anxa6, Apoo, Arap3, Arid3a, Arl4c, Arl8a, Arpc2, Atp6v1g1, Atxn1, Atxn1l, Baiap2l1,
Bcl2l11, Bdnf, Bnip3, Bnip3l, Btg1, Bub1, Cacnb2, Cald1, Camk1d, Capg, Caps2, Cast, Cav1, Cav2, Cavin2, Ccn1, Ccn2, Cd109, Cdh17, Cdh6, Cep170, Cfap43, Chmp4c, Chst11, Cited2,
Cldnd1, Cobl, Cog3, Col4a1, Col4a2, Col5a1, Csrp1, Ctdp1, Ctnnb1, Cttnbp2nl, Dbn1, Ddah1, Degs1, Dock11, Dpysl3, Dstn, Dusp1, Dusp10, Dusp16, Dusp4, Egln3, Ehbp1l1, Enc1, Epb41l1, Eps8,
Ercc3, Ereg, Ets1, Ezr, Fam13b, Fbln1, Fbxw11, Fignl1, Flrt2, Fmn1, Fmnl3, Fosl1, Foxq1, Fzd7, Gab2, Gadd45g, Garre1, Gem, Gfra1, Gldc, Gm10232, Gm12346, Gm12693, GM20721, Gm2541,
Gm4202, Gnas, Gpr15lg, Grb2, Gxylt1, Hipk2, Hmga2, Hsd17b4, Hspa4l, Hspa5, Ifi203, Inhba, Irs2, Jun, Klf6, Kpna4, Lbh, Ldha, Lgals3, Lhfpl2, Lmo7, Lrrfip1, Mbnl2, Mcf2l, Me2,
Med15, Med4, Mfge8, Mlph, Mmp14, Mrpl32, Msn, Mtmr4, Mturn, Myo10, Myo1e, Myo5c, Nat8l, Ndel1, Ndrg1, Nedd4l, Net1, Ngf, Nkx2-3, Nnat, Nptn, Nrip1, Nrn1, Nt5dc3, Optn,
Otud7b, Pakap, Palld, Pax3, Pbx1, Pde8a, Pex19, Pgk1, Phldb2, Pik3r5, Pip5k1a, Pkm, Plat, Plin2, Plk4, Plod2, Plxna4, Ppm1a, Ppp1r15a, Prl2c2, Prl2c3, Prmt2ip, Prss23, Ptges, Ptgs2,
Ptpn21, Ptprk, Pttg1ip, Pvr, Pxdc1, Rad18, Rassf1, Rbm4, Rdh10, Rela, Rnh1, Rtn4, S100a3, S100a4, S100a7a, Samd4, Sass6, Selp, Sema3e, Serpinb9b, Sgk1, Sgk2, Sh3glb1, Sh3kbp1, Sik3,
Slc14a1, Slc22a23, Slc35e4, Slc6a6, Slc9a2, Smad3, Smim14, Sorbs2, Spred2, Sqstm1, Srgap3, St6gal1, Stac, Suv39h1, Synpo, Syt7, Sytl2, Tagln2, Tes, Timp3, Tjap1, Tmem184b, Tmem65, Tmem72, Tmf1,
Tnfrsf26, Trak2, Trp53bp2, Tspan5, Tspan7, Tspo, Tuba1a, Tubb2b, Tuft1, Txnip, Ube2r2, Ugcg, Ugdh, Usp53, Usp6nl, Vat1, Vim, Vps26a, Whrn, Wwtr1, Ypel5, Zbtb10, Zfand2a, Zfp180, Zscan4e
